Cd48-Dependent Protective Conventional Restimulation-Induced GSE137931 1
Homo sapiens, Enrichr library RNAseq Automatic GEO Signatures Human

Study: GSE137931
Set type: genes differentially expressed between conditions of a GEO RNA-seq study

Up-regulated or higher (250):
ABI3BP, ABL2, AC084219.2, AC109486.1, ALG5, ANAPC10, ANG, ANKEF1, AP000295.9, AP003419.11, APTX, ARB2BP, ARFGEF3, ARFIP1, ARL1, ARL5A, ARMC10, ARRDC3, ASF1A, ATP10D, AZI2, B3GNT2, BAG2, BCAT1, BTBD10,
C11orf65, C12orf75, C2orf69, C8orf76, CCNA1, CD48, CDC25A, CDK17, CDRT4, CDV3, CENPH, CHMP2B, CHMP5, CNOT7, CPD, CT45A5, CTD-3138B18.4, CXADR, CYB5R4, CYBB, DAAM1, DBF4, DCUN1D4, DDX10, DECR1,
DIAPH2, DNAJC24, DNAJC7, DPM1, DSP, EAF2, EBAG9, EIF1AXP1, EIF1AY, EIF2S1, EIF3J, EPSTI1, ERP44, ESF1, ETFRF1, EXOC6, FAM204A, FAM227B, FAM3C, FBXL5, FBXW7, FERRY3, FGFR1, FOSB, GALNT1,
GALNT3, GCLM, GDAP1, GLT8D2, GMNN, GMPR, GNL3LP1, GOLT1B, GOT1, GPHRA, GTF2A1, GTF2B, GTPBP10, GYG1, H4C14, HARBI1, HBA1, HDAC8, HFE, HIGD1B, HMGB1P5, HNRNPA1P10, HSPA5, IFI44, IFIT2,
IFNB1, IFNL1, IGF1, IL18RAP, IL1RAP, ING3, ITCH, KDELR3, KMT2C, LANCL1, LARP7, LCOR, LSM8, LYSMD3, MARCHF5, MCTS1, MEF2C, MGAT2, MIA2, MLXIPL, MRPL47, MS4A4E, MTF2, MTFR2, MTIF2,
MTM1, MTRR, MYB, MYCBP, NAPG, NAV2, NDC80, NFE2L2, NFU1, NKX3-1, OASL, OXSM, PARM1, PCP4L1, PCTP, PDCL, PEDS1-UBE2V1, PEX5L, PGGT1B, PGM3, PHF11, PICALM, PLEKHF2, PLS1, PODNL1,
POU2F1, PPIAP22, PPP1R2, PPP2R1B, PPP2R2A, PRKAR1A, PRMT9, PRPF18, PSMA4, PTPN22, PXK, RAB1A, RAB29, RANBP3L, RBM34, RBMX2, RELCH, RNASEL, RNF103-CHMP3, RNF13, RNF139, RNF145, RP11-435I10.4, RP11-468E2.2, RP11-500M8.7,
RP11-550F7.1, RP11-729L2.2, RP11-80H18.3, RP11-903H12.5, RPS6KC1, RUMY1, SCFD1, SDAD1, SEC24D, SEL1L, SEMA3A, SEPHS2, SGO1, SH3BGRL2, SH3GLB1, SLAMF7, SLC10A7, SLC16A6, SLC25A46, SLC27A2, SLC30A1, SNRPB2, SNRPD1, SNX18P3, SPART,
SRBD1, SRP19, SSR1, SSR3, STEAP1, STK39, STKLD1, SUCO, SYNJ2BP-COX16, SYNPO, TAPT1, TBPL1, TIPARP, TIPRL, TMCO1, TMED5, TMEM266, TMEM33, TMEM62, TMEM65, TPH2, TPK1, TPRKB, TPT1, TRAM1,
TRIM34, TSEN15, TTLL7, TVP23B, TXNRD1, UBBP4, UBE2D3, UBE2FP1, VMA12, VNN2, VRK2, VWA5A, XBP1, ZBTB41, ZFP91, ZNF134, ZNF14, ZNF20, ZNF35, ZNF460, ZNF480, ZNF613, ZUP1, ZW10, ZWILCH

Down-regulated or lower (250):
AC004951.5, AC004985.12, AC012358.4, AC021106.1, AC026348.1, AC112497.1, ACD, ACSL6, ACY1, ADAMTS10, AGAP10P, ANOS1, AP002962.1, AP003068.18, APBB1, ARHGAP22, ASPHD1, ATG9A, ATP1B1, B3GALT6, BCAS2P2, BEND3P3, BFSP1, BNIPL, BP-21201H5.1,
BRD3OS, C2orf68, CABYR, CACNA1H, CAMSAP3, CASTOR2, CCDC188, CCDC9B, CDC42EP4, CES4A, CFAP157, CLEC18A, CLN8, CMTM4, COL27A1, COL6A1, COMMD4, CORO1B, CPAMD8, CPNE2, CROCC, CTD-3074O7.11, CTDSPL, DACT3, DEAF1,
DISP3, DLG4, DPEP2, DPP7, DUOX1, EEF2K, EFEMP2, EHBP1L1, EIF4EBP3, ENAH, FAM156B, FAM174C, FAM89B, FASTK, FBXL6, FBXW10B, FCGRT, FHIP2B, FHOD1, FKBP9, FNDC10, GAA, GAL3ST4, GAMT, GFUS,
GIT1, GLIS2, GLYCTK, GNG8, GNPTG, GOLGA8R, GPHRB, GPR3, GPSM1, GSAP, H4C15, HSD11B2, HSPB1, HSPG2, IFNGR2, IFRD2, IFT140, IGHE, IL11RA, INO80B-WBP1, INPP5E, ISY1-RAB43, ISYNA1, ITGA11, IZUMO4,
JAK3, KCNQ1, KIAA0930, KLHL22, LAMA5, LHFPL5, LLGL1, LMNTD2, LOXL1, LRMDA, LRP1, LSMEM1, LYL1, LZTR1, MAGIX, MAMLD1, MAP3K12, MAP3K15, MAPK13, MAPK8IP1, MARCHF9, MEGF6, METTL26, MGAT4C, MGST1,
MIB2, MRPS18AP1, MT-ATP6, MT-CO1, MT-CO2, MT-CYB, MT-ND1, MT-ND2, MT-ND5, MTATP6P1, MTCO1P12, MTCO3P12, MYO15A, NAA80, NAGLU, NDUFA7, NDUFV1, NEXMIF, NHLRC4, NOL4L, NPDC1, NPTXR, NR1I2, NSMF, NTRK3,
OGG1, OPRL1, P2RX1, P3H4, PAQR5, PAXX, PCED1A, PCOLCE, PCSK4, PCSK6, PDLIM2, PGAM1P7, PILRA, PIN1, PIP5KL1, PKD2L2, PPM1F, PRKAR2B, PRSS53, PRXL2B, PTGIR, PTOV1, PTPRN, RAB36, RAB3B,
RAB40B, RAPGEFL1, RASA4B, RASSF2, RASSF7, REEP6, RFNG, RIMBP3B, RIN1, RMND5B, RNF123, RNH1, RP11-111M22.2, RP11-298I3.5, RP11-29H23.5, RP11-329A14.1, RP11-345P4.6, RP11-347C12.3, RP11-529K1.3, RP11-793H13.10, RP5-1021I20.4, RP5-1022E24.6, RP5-1063M23.3, RP5-994D16.12, RPL23AP1,
RPL36A-HNRNPH2, RPL41P2, RPL4P4, RPUSD3, SATB2, SCG3, SELENON, SEMA4C, SEPTIN8, SLC11A1, SLC16A13, SLC22A20P, SLC25A39, SLC27A4, SLC30A3, SLC37A4, SLC39A13, SLC39A4, SLFNL1, SPINT2, STAT5A, STK25, SULT1A2, THBS4, TLE2,
TMCO6, TMEM25, TNFRSF25, TNS2, TPRN, TRPT1, TSPAN7, TSSK5P, TTYH3, ULK3, UPK3B, VARS2, VGLL3, VSIR, VWCE, WASH3P, WDR90, WNK2, Z97634.3, ZBTB12, ZBTB8B, ZMIZ2, ZNF497, ZNF540, ZNF740
